Screen: Cell-essential genes in ORL-115
Species: Homo sapiens
Database: BioGRID ORCS
Description: Authors screened for genes whose KO resulted in decreased fitness in this oral squamous carcinoma cell line
Cells: ORL-115 (Oral Squamous Cell Carcinoma Cell Line)
Setup: Timecourse, 18 Days
Phenotype: cell proliferation
Library: Human Improved Genome-wide Knockout CRISPR Library (CRISPRn, knockout, Cas9)
Format: Pool, negative selection
Genes scored: 17995
Analysis: MaGeCK
Hit criterion: Score.3 (FDR) < 0.05
Study: Chai AWY (2020), PMID 32990596

Hits (993):
PPP1R8, CENPM, INTS9, PSMB5, TSR2, CRCP, PRPF31, PRPF19, POLR3B, CTDP1, RAN, MEPCE, PFDN5, RPS8, POLR2B, CKAP5, SNRPD1, BUD23, SF1, KIF23, TICRR, SNRPF, RUVBL2, UBE2M, POLD1,
GSPT1, NCBP2, IMP3, PSMG4, RACK1, TXNL4A, EGFR, EIF1AX, VPS28, SF3B5, DHX15, BIRC5, RPS19, KIF11, RPL28, NARS1, ERH, CDC27, UBE2I, SUPT5H, CSE1L, SF3B6, XAB2, GPN1, PHB2,
PSMC4, AURKB, POLR2A, VARS1, SNU13, SEC13, TRIM37, IARS1, POLR2H, POLR2D, EIF3B, RPL13, CDC45, GINS4, DKC1, SNRPD3, POLR3A, ELL, MAX, CPSF3, WDR77, PLK1, DDX20, WDR33, ANAPC10,
PCID2, NUTF2, ORC6, EFTUD2, CCT8, PRPF38B, GTPBP4, MCM2, MED27, POLR2L, AAMP, SART3, CDK1, ALG2, INTS6, DDX54, MRPL21, RPA3, BRF1, COPB1, TUT1, PSMA2, RPS23, MDN1, GPN2,
PSMD11, SARS1, DTL, HNRNPK, ATP6V0C, TRMT112, RPP25L, NSL1, QARS1, NOP58, RPL10A, ARIH1, MARS1, SF3B3, TUBGCP4, UTP20, MFAP1, MOCS3, RPP38, POLR2C, NAA50, YJU2, CRNKL1, KPNB1, CDC16,
PSMB2, RBMX, NPLOC4, VCP, LETM1, RPA1, PRPF8, ESPL1, PRIM1, CHMP6, ATP6V1A, RACGAP1, MIS12, POLR2F, RPL11, RBBP4, SDE2, GTF3C1, LSM2, CCNK, RPL8, RPL36, MCM7, ATP6V1B2, MARS2,
LSM7, PES1, RPL27A, PKMYT1, UBA52, RPS12, PSMB4, KAT8, YRDC, TOPBP1, SRSF1, UBTF, CIAO2B, DHX36, INTS11, SBDS, NOP56, NUP85, BANF1, PRMT5, SNW1, CDC7, SS18L2, EIF4A1, PLK4,
TRAPPC8, HAUS6, CDT1, INTS2, CENPA, EIF3D, CMPK1, CCNA2, ANLN, MAEA, THOC2, HNRNPL, MCM3AP, SUPT16H, CHAF1B, PSMA7, CAPZB, RTF2, SRSF2, EIF3A, COPZ1, PFDN2, YKT6, FARSB, MED11,
RPS20, PSMC3, ECD, U2AF1, SPC24, HAUS5, RPS11, CCT3, DNM2, RBM14, BOP1, EIF4A3, MED28, CIAO3, RNGTT, ARHGEF7, EFL1, RPL15, DYNC1H1, NUDT21, ZNF407, MAK16, CNOT3, RAD51, EEF2,
PRC1, DDOST, GPKOW, GINS1, KRR1, SF3B2, MYC, RPS7, POP5, ARL2, SMU1, ERCC3, MRPL34, LAS1L, SUPV3L1, RRM1, PCBP1, EIF3L, PUF60, PSMA5, RPL18, EXOSC6, RPLP2, SF3B4, LSM4,
MCM5, CLP1, PWP2, SNF8, POLR3K, PPIL4, SRP72, RPA2, EIF2S3, BRD4, VPS25, CSNK1A1, MAD2L1, CDC37, NOC2L, POLD2, POLR2I, SACM1L, TOE1, ARMC7, MED29, CPSF2, TBCB, RPS3, RPS9,
RCC1, TSLIG1, RTEL1, GRWD1, HAUS4, ALYREF, EIF3I, DAD1, TRAPPC3, CTCF, TUBB4B, PPAN, ILF2, PSMA1, TOP2A, DHDDS, TAF10, TONSL, NOM1, SDAD1, SRP19, ATP6V0D1, SRSF3, SSU72, DBR1,
COPB2, NAA15, ACTR10, HJURP, RPL3, SENP6, MED12, SMC1A, DDX56, GAK, EIF1AD, UPF2, WDR70, TRNT1, CWC22, FBXW11, DNMT1, PNO1, POLR1B, NOL9, TUBGCP2, RRP9, PRELID1, MPRIP, PPIL2,
NDUFA11, RNF20, CDC20, LUC7L3, WDR75, FARSA, SRSF7, SNRPD2, NIP7, AQR, DUT, NOL6, CDIPT, HAUS1, URM1, RPL23, DCTN5, NCAPG2, PRPF4, CENPW, MED26, ELP1, EIF2B2, FBXO5, COPA,
UFD1, ANAPC1, HEATR1, NOL10, UBL5, TUBA1B, PSMD6, RRM2, DDX21, CMTR1, WDR43, DDX18, EIF3F, NIFK, CCNC, GRB2, DTYMK, MED4, CHMP3, NRF1, CARS1, NKAP, PHAX, FBL, NSF,
CDK9, WDR1, DDB1, XRN2, DCTN3, ZPR1, NELFCD, RFC5, CINP, PSMB3, TXNL4B, DDX39B, PAM16, SAMM50, SPOUT1, POP1, POLR2E, ILF3, DYNC1I2, RBM19, PSMD3, RPS5, CENPN, RIOK2, EDC4,
PSMA4, NUBP1, EIF2B3, COPS8, TUBGCP6, BMS1, LTV1, PAK1IP1, CHEK1, SNRNP25, MRPS5, EIF3J, RPP14, SKIC8, ANKLE2, BYSL, POLA2, AARS1, GGPS1, DHX8, MRPL44, ALDOA, KIN, SUPT6H, NPAT,
U2AF2, WDR18, TINF2, HGS, SNRNP200, CDC73, SKP1, EXOSC9, RBM25, LARS1, XRCC5, NUCLEOLIN, ARID2, DHX37, SNRPB2, GTF2B, RAE1, SMC2, NHP2, WDHD1, TPX2, EXOSC4, EXOSC2, NELFB, GEMIN7,
NOSIP, NCBP1, UTP18, PGK1, SMS, TFDP1, NUP133, UTP6, PRPF6, BRF2, PPA1, GRPEL1, PHF5A, TIMM10, PCYT1A, RBX1, TFIP11, PARS2, NVL, XRCC6, GUK1, ASCC3, RRP7A, SNUPN, USP37,
ATP5F1A, SNAPC2, RPL4, UTP4, NUP155, GEMIN6, HYPK, MTREX, RPL19, PMF1, INTS4, ACTL6A, RPL13A, RANGAP1, HUWE1, RPS21, MYH9, EIF6, RNF113A, PSMD1, RTCB, LIN52, SNRNP27, TUBG1, UTP11,
CHCHD4, RPS15, ALG1, SGO1, TBCD, ZWINT, SFPQ, PCNA, TOP1, SARS2, TPT1, EDF1, CFAP298, SYMPK, ANAPC11, SNRPA1, DHX9, RRP1, PDCD7, RPL37A, TIMM13, SEC61A1, SAE1, JUNB, MCPH1,
PTPN11, DYNLRB1, INCENP, COPS6, SNAPC5, SCD, INTS10, NASP, PSMD2, BUB3, SMC4, ABCB7, POLR1C, PAK2, TOP3A, PSMD14, SMC3, UPF1, DDX10, WDR3, PELO, OGT, RABGGTB, NEDD1, TTC27,
TAF1A, KLF16, MMS19, PDPK1, UTP25, PSMC6, SPC25, UBE2L3, POLR2G, YARS1, MRPS12, NOP16, IPO13, CENPK, SAP18, PNPT1, CCT7, SF3A2, DMAP1, KARS1, AHCTF1, STRAP, SETD1A, SIN3A, SNAPC3,
RPS16, PPP2CA, NCAPH2, TEX10, CLNS1A, MED16, SRSF10, ACTR1A, MRPS6, URI1, POLR3H, FDX2, RPLP1, PDRG1, MRPL4, EIF3G, UBA1, SF3A3, MRPL47, NUBP2, USP7, PAFAH1B1, SON, SLC39A7, POLA1,
MRPL11, CENPI, MAD2L2, RPS13, POLR3C, SNRNP70, KIF18A, SETD2, TARDBP, GTF2A1, BCL2L1, ATP5PO, UQCRC2, MRPS34, XRN1, CENPC, PREB, GARS1, PSMD4, NRBP1, HINFP, CRCT1, POLRMT, SMC5, DIMT1,
NAPA, RPL35, RFC4, NUP50, SMARCA5, CDC123, PRELID3B, ISY1, MED23, VPS18, KNL1, INTS1, RBBP8, PSMB7, NEDD8, POP4, NUP43, RPS4X, WDR82, WDR36, RAPGEF1, DNAJC11, CEPT1, PSMB6, NDUFB7,
RPL14, CSTF3, TIPARP, LYRM4, NUP93, PRMT1, CTU1, TOMM22, RPL31, COPE, MPHOSPH10, ANAPC2, ATP6V1G1, HSD17B10, DDX47, NUP88, CDC5L, PPP4C, AARS2, PPP1R12A, WBP11, BUD31, ATP6V0E1, PSMA6, GINS2,
PHB1, UBE2H, LIMS3, KIF4A, DHPS, FASN, RNPC3, AP2M1, SLU7, ENY2, RRS1, PSMG3, ALG13, RPP21, PKM, BUB1, VIRMA, LTO1, MAT2A, SFSWAP, GBF1, PPP1CB, ACIN1, COPS4, POLR3E,
MED19, SRCAP, KAT2A, ERCC2, NOL7, CHMP2A, TP53RK, UXT, BCAS2, NDUFA3, STN1, ACTR2, TAF6, INTS12, METAP1, CLTC, USP36, GLRX5, THOC3, ATR, BRD7, RPE, XPOT, LONP1, SRRM1,
THOC5, POP7, ELAC2, RHEB, MARK2, DDX42, INTS7, CFL1, LSM5, EIF5A, MCM6, GNL2, RBBP6, CHMP4B, CHAF1A, ATP2A2, PTPA, RPL38, ITGB1, ADAT3, POLR2M, AIFM1, NHLRC2, POLD3, PPWD1,
CUL3, POLE, ISCU, RAMAC, RPLP0, INTS5, FBXO11, MCM3, EIF3CL, ISG20L2, TRRAP, GMPS, KCMF1, THRAP3, ZNF335, NDUFV1, SUGP1, RPL6, RFC3, CFAP20, LAMTOR3, TADA2B, RPL36A, SNRNP35, EIF2B5,
CAPRIN1, RIOK1, EIF2S1, ZNF285, RAD17, EXOC1, MRPS2, DONSON, COPG1, MRPL17, RRN3, MED6, CDK11A, GTF3C4, ZNF207, RAD1, RPL26, MED31, ZNF236, YAE1, ZMAT5, TRMT5, BOLA3, WEE1, RMP64,
SKP2, DDX59, HSPA8, ACTB, ELP4, MRPL58, ARCN1, TRAPPC5, NUP214, ABCE1, TNPO1, H2BC9, PFDN1, POLR1F, RPN1, TAF1B, SGF29, ILK, RPS24, TBL3, ZBTB17, POM121C, AP2S1, MED14, GPS1,
H3C8, GEMIN2, OSTC, HSCB, ENO1, NUS1, VEZT, CARS2, SF3B1, ANAPC5, IPO11, SRP9, WDR83, DNAJA3, EXOSC5, RPL27, RAB6A, PGS1, ALG11, GNB1L, CTDNEP1, DDX49, EPRS1, PYURF, EIF2S2,
SRP68, CCT6A, USPL1, COPS5, OPA1, RPAP1, RBM28, GTF2H1, UBAP1, SPDL1, MRPS18A, RBBP5, DHX35, IGBP1, PCF11, TOMM40, YJU2B, HAUS7, PSMA3, NDUFB9, EIF2B4, NDUFS2, HSP90AB1, RSL1D1, ZFC3H1,
MRPL14, UBE2V1, PQBP1, FNTB, HNRNPC, CCT5, USP39, ORC4, VPS4A, RPL18A, POLR1A, TACC3, MRPL41, NOP9, ARHGAP11A, ATP5F1B, FAM50B, NAA20, ARID4B, WDR7, EFR3A, MRPL10, DDX41, CPSF4, UFM1,
CTC1, POLE2, MED21, IGLON5, ATP6V1E1, NUP153, GAR1, IER3IP1, ADAR, FSAF1, MRPL46, RPS25, RCL1, WDR26, DPH3, ARPC4, RNF103-CHMP3, PMF1-BGLAP, CCDC106, MRPL53, DDX52, H2BC4, MSTO1, CEBPZ, ALG14,
PYROXD1, SMC6, RPS18, RRP15, METTL16, CPSF1, LCE2A, HTATSF1, CTPS1, RPL17, NCAPD3, TLK2, COQ3, RPL35A, GEMIN4, SLC25A38, WDR12, NDC80, NUP205, NSMCE4A, NAT10, LSM3, FOSL1, MED20, RPF1,
CENPE, SNRPC, SYF2, DNAJC17, NUP160, MAPRE1, MRPL36, GTF2F2, NSMCE2, E2F1, C19orf53, PUM3, DNTTIP2, NDOR1, LSM10, TARS1, CCNH, XRCC3, BUB1B, CENPL, TUBGCP3, TPRKB, DR1, EXOSC3, KRTAP5-6,
ARMC10, ATXN10, ISCA1, TOMM20, RPL32, RPL5, RPL23A, CRKL, UBB, EIF3C, SEC61G, 729574, DHRSX, FIP1L1, TIMM9, H2BC7, RPS14, PGAM4
